Gene list: XPR1
Organism: Homo sapiens
Source: Harmonizome dataset CM4AI KOLF21J CRISPRi Gene Perturbation Atlas
Set type: gene perturbation
Association: gene-gene perturbation associations by differential expression of gene A following perturbation of gene B
Measurement: gene expression by RNA-seq
xenotropic and polytropic retrovirus receptor 1.  (NCBI Entrez Gene Database, 9213)

Increased expression (267):
GABRA4, OCSTAMP, FOXJ1, NPIPA8, SLC44A4, B3GNT3, ATOH8, DNAAF1, TERF2, SPX, GSTT2, SLC2A7, SLC28A3, PBOV1, GPR20, GPR22, CA1, TCAF2, ASB4, TMPRSS7, SFTPD, GUCY2D, GLRA3, OIT3, PRR29,
VPREB3, IRX1, PHF24, GPD1, MROH2A, NLRP9, LPO, FYB1, NXF1, SSX1, CD34, NPR3, KCNU1, EVPL, PMCH, CLCF1, LHX1, DDX53, VN1R1, GNGT2, PRSS22, PRSS21, TTC36, SASH3, FCGR2A,
C3orf80, VSX2, MAP1LC3C, POU2F3, CD300LG, PTTG2, SPATA31G1, FRMD7, P2RY2, CKM, CXCL16, NR0B1, EXOC3L1, PRR4, PLEK2, HSPB6, LEF1, TPTE, TLR5, DMBX1, DNASE2B, GATA6, SIX3, ZNF662, PCDHB1,
CNTNAP4, DUSP10, LY6K, OR52E5, LRRC56, KCNJ8, PAX3, RDH8, UGT1A8, BTK, TMPRSS11F, CHADL, FGF21, EQTN, SLC6A3, SLC26A7, SCN2B, BSND, SPINK4, CABP4, EPHX4, ST18, NPPA, PPDPFL, ZNF593OS,
CPA4, CGB7, TBXA2R, PCDHGA8, P2RY13, THBD, HAVCR1, BCO1, RTBDN, MAGEA2B, LRRC43, CCL25, HAMP, LCNL1, EXTL1, TNR, AQP9, EMILIN3, SVOP, SAMD5, C1orf232, CLUL1, NOTCH2NLB, SPMIP10, CCDC78,
OR52N4, MZB1, ITGAM, SPMIP3, CIMAP1D, CD27, HLA-DQA1, PRR35, CTXN2, SPEF1, NHERF4, MESP1, SLC38A3, AKR7A3, CLIC5, PTPN7, NUTM2D, PLGLB2, ABCA13, ACKR3, EOLA1, LRRC32, CSF3R, MYOCOS, SLFN12L,
SYCN, MAPK11, DNAJC22, NUTM2B, PARL, MORC1, RPA4, PRAP1, ZBED6, FGF16, RNF224, RUFY4, ZNF366, PCARE, PXT1, DAND5, TRPM1, C19orf84, INSC, GOLGB1, SOCS2, TMED8, ARSK, NFKBIL1, CALB2,
ATP1A1, KBTBD4, KLF8, SKP1, SAMD3, COA3, FABP5, TSTD2, POLR2H, COX17, MRNIP, RAB27B, RPS27A, TOM1, NCLN, ABCA5, PRDX4, LOC122526780, MBOAT1, COL14A1, LLGL2, RUNX3, GJA1, LIPT1, CRYGB,
OR2A5, PRPF39, RPP25L, PSTPIP2, ZNF599, PLEKHG3, CISH, XPO5, MTSS2, MCOLN2, GTF2F1, APOO, PLAGL1, SHTN1, ZCCHC3, LRFN4, MYL12A, ZFAND1, CDK7, MFF, SNTG1, ATP6V1E1, GPANK1, NOTCH3, TNK1,
IGSF5, CCDC134, GHRL, CCDC47, GNB2, BRF1, SGIP1, SLC16A9, MRPS5, SFRP2, MRPS24, H6PD, SAMD4B, KCTD16, TAFA1, H1-1, PCDHGA11, FGF8, PCDHA5, TSSK6, NBPF20, HSBP1L1, TMEM171, TFCP2, PTPN18,
CHID1, CNOT2, TFR2, SLC47A1, FGF12, IDO1, HAS2, SIPA1, RIOX1, NEK4, INSIG2, CRAMP1, CSTF1, SPPL3, PSMC4, PKN3, COX5B

Decreased expression (120):
TCL1A, ARHGAP26, MTNR1A, SLC35D1, DNAJC27, TRAPPC2L, ZNF14, GUCA1B, RBM12, LZTFL1, COL8A1, PCDHGA5, PCDHGA6, TCERG1, HTRA3, BMERB1, MAP7, ADAM21, NPIPA7, NIPAL4, CRIP2, PRODH, RIBC2, NPPC, MAGEA4,
GIP, ETV2, ZNF492, LURAP1L, ZNF804B, EGFLAM, SMIM47, GSG1, B9D2, DUSP9, ASB2, FETUB, P2RX4, APOB, ERVV-2, GOLGA6C, RASL10A, MEIS1, TUBB1, FKBP6, MYT1, TUBB8, LRRTM1, RNF207, YLPM1,
RDH12, PANX2, RNF187, SCN9A, GALNT10, AP1B1, HYI, KLK13, XPR1, ADA, KLF6, C22orf23, MINAR1, IL18BP, DPAGT1, TTC31, CENPK, NAMPT, CAPN10, SHISA6, GPRC5C, ANKRD45, CDK12, UBL3, MTPAP,
OSBPL11, TRNT1, DLGAP1, PNMT, EDC3, PALM3, SLC25A19, GPC4, EPPK1, PTGFRN, CEP164, RO60, ELMOD2, KCNH1, CRYGS, NEDD4, ZNF136, PLAU, ARHGEF18, MICU3, NPTX1, NEIL3, FLYWCH1, CORT, ZFTRAF1,
CSPG5, H4C2, EHD1, COX14, GGPS1, LPIN1, TOM1L2, NPTXR, ARID4B, RNF31, CENPN, DCTN1, TRA2B, CXXC1, PLEKHA8, VARS1, STRBP, PSMG3, PLAAT5, TRMT10C
